Organism: Homo sapiens
Source: Harmonizome dataset NIBR DRUG-seq U2OS MoA Box Gene Expression Profiles
Set type: drug perturbation
Association: gene-drug perturbation associations by differential expression of gene following drug perturbation
Measurement: gene expression by RNA-seq

Increased expression (27):
MYL6, RPLP1, RPS11, RPS28, RHOG, LGALS3BP, RPL18, COX8A, TNNT1, GPX1, FES, ZNRD2, RPS5, CDC20, TPM2, IMPDH2, SELENOM, EIF3G, RPS9, RPL37A, FAM174C, DNAJC8, PGP, LGALS1, RPL28,
NUDC, MED28

Decreased expression (87):
DDX5 RND3 ZXDC DCP1A TSPAN3 ARGLU1 RAN LSM14A TOP2A IPO11 TRAF3 TPT1 SERPINB1 RPS4X RPS12 TRAPPC2 TYMS PCGF5 RTN4 HACD2 APBB2 CAPZA1 ARF4 RNF11 PPA1
CNIH1 PPP1CC BNIP3 SCML1 PGK1 KDM2B LIN7C TEPSIN SERBP1 RTL6 RPS24 RPL6 PICALM PSMD6 ATG5 PTPRJ SENP6 PXMP2 PHLDB2 CNN3 RTKN2 RPL7 OSBPL5 KDELR2 RPL23
DDX17 YPEL5 NIPSNAP3A SLX4 ST13 LEPROTL1 SGK3 STXBP1 CEP164 ITGAV DIP2B RAB18 ALKBH3 RAI1 YIPF4 RRM2 SPTB HNRNPDL TOR1AIP2 TMEM50A SLC25A35 PSMB7 CKAP2L HMGB2 UBE2J1
MCCC2 LUC7L2 PLGRKT CCDC107 NABP1 RPS20 ARID3A FGFRL1 EEF1A1 SMIM15 RPS3A OSTC

Gene set: AA-87-EI21_10uM
Dose=10uM, Levetiracetam, Synaptic vesicle glycoprotein 2A modulator targeting CACNA1B, SV2A (Novartis, 5284583)
Link: https://pubchem.ncbi.nlm.nih.gov/compound/5284583
